Organism: Homo sapiens
Source: Enrichr library LINCS L1000 Chem Pert Consensus Sigs
Set type: genes differentially expressed after treatment with a drug or compound
Resource: https://maayanlab.cloud/sigcom-lincs/#/Download

Up-regulated or higher (249):
WNT4, HOPX, PCMTD2, AKT3, DSG1, MAOB, BBOX1, COL18A1, VDAC1, VRK2, CCNA1, FMO2, AHCYL1, RNF167, NMI, CD40, PPIG, PI3, INHBA, CXCL3, CD83, ZNF395, NOX4, STXBP6, DPEP3,
DPYSL3, CIAO3, ARNT2, COL6A2, SFRP1, RGS5, ZBTB18, SPRR3, QPCT, SMAD3, PDLIM4, DSC2, KAT6B, PLTP, STOM, SPRR1B, SCGB2A2, SMC1A, STC1, WFDC2, MPV17, SLCO4A1, DNAJB6, SPINK5, KRT14,
LCN2, TCF12, GEM, GALNT14, FABP5, ZNF586, GADD45A, ATP6AP1, TFF1, CDK2AP1, DAXX, LRRFIP1, GFOD1, IKZF1, MMP3, MSN, NR4A2, HMGB1, PRIM1, S100A7, SERPINB6, ALCAM, PDIA6, ODC1, ALDH5A1,
RAI14, NTS, ZNF589, ARHGAP29, TACSTD2, RPL10, LAMA3, CXCL2, PPP3CB, RNF130, CLDN10, HLA-DPA1, CD200, TAB2, MMP11, TUBB2A, KRT6B, CSNK1A1, NFKBIE, PRKD3, ANO1, HNRNPAB, SPARC, ID3, IVL,
S100A2, TPSAB1, MMP7, SMAD1, KLK6, TPSB2, COL15A1, AMMECR1, MDK, RHCG, GPER1, KLK7, GATA2, DNMT3B, MEIS2, ANXA1, NFE2L3, GPC4, LYPD3, KRT15, CLEC10A, SLC5A6, CCL20, KRT6A, CEBPZ,
PLAU, TNC, BAMBI, SPRR2B, KLK5, AQP1, TCF4, VAMP7, CST6, CBR3, TGM3, HHEX, CXCL1, NXT2, MCUR1, YBX1, FCER1A, THOC2, KAT2B, LYN, CSRP2, PTCH1, GRIA2, PAX5, TBC1D1,
FST, ATP6V1D, DCUN1D4, NFKB1, OPRPN, CETN2, CTSO, ACTG2, A2M, CXCL13, CPE, IMPDH2, LAMC2, NUSAP1, NHP2, NFIB, WFDC1, BTK, NT5E, G0S2, FGF13, ARPC1B, WASF2, BCL6, PTPRZ1,
CHD9, APOD, CXCL10, BASP1, FOS, SELE, KRT5, SERPINB3, HLA-DOB, AREG, KLK10, CANX, IRF8, EPHX3, CDSN, ATF7IP, SEMA4C, ZHX2, ARHGEF6, SPRR1A, PDE4B, RFTN1, SFN, THY1, IL1B,
PLXND1, STIMATE, LY6D, CBFB, QTMAN, CRCT1, SLA, E2F2, ELMO1, CEP57, SERPINB7, CD81, CYP4B1, TENT5A, SPON1, HEY1, PLPP3, LCP1, KLK11, RYBP, PPARG, RANBP1, TCN1, CNN1, KRT16,
PNOC, SLC6A14, CD79A, POLR3G, PRPF4, SPATS2L, RAD23B, GJA1, PSMD4, MAP3K8, ODAM, TM2D3, CRABP2, IDO1, DEFB4A, CENPE, CXCL6, F3, ALDH1A3, INPP5F, SMCO4, TNFAIP6, KLK8, INSR

Down-regulated or lower (242):
PLA1A, TIMM22, ERAP2, ACAA1, PLOD2, DSE, IQGAP2, DLD, EIF1AY, COG7, PLAAT3, NPIPB3, DNAJA3, CASP10, ADAM9, SEC61G, APOB, CILP, AHR, ZIC1, CPB1, MOAP1, SLC1A1, RRS1, HACD3,
COL2A1, ASNS, AKR1C3, MAD2L1, GNA11, S100A6, TFRC, RABEP2, FKBP14, ETFB, STX3, FCN1, HMOX1, HAMP, PIP5K1B, ABAT, ACSL1, EDEM1, CD3D, NRCAM, ABCC5, IDH1, NCK1, SLN, RCBTB2,
S100A4, TACC1, IL18, ARL6IP1, S100A11, C2CD5, DKK1, IGF1R, NDFIP1, FNTA, MPC2, PDE10A, NPTX1, HBD, SRPK2, SYBU, PTK2B, TNFSF10, METTL9, AKR1C1, CASP8, MAP1B, IL32, PFKM, WFS1,
FAIM, ABHD4, TOR1A, STK17A, MARCKS, SYNE2, BST2, S100A8, NAMPT, PECR, PFDN4, AGR2, NRN1, PCK2, REXO2, KIF14, TIPARP, BAD, SCARB2, C5AR1, LGALS3, DIXDC1, SRGN, PLA2G2A, IGFBP1,
TLR4, SQOR, COL6A3, DUSP5, TNNC1, ALOX5AP, PLEKHM1, CARMIL1, LGALS8, ZDHHC11, NUPR1, PGGHG, LRRN3, CLIC3, RND3, TSPAN13, MSANTD2, FZD10, FGF9, AKR1C2, PLLP, MINK1, CCNB1, HACD1, USP20,
ATP8B1, STK26, CREG1, APOC3, LY75, SPTAN1, CTSB, KYNU, PLAC8, LSM5, SOAT1, CPS1, CIAPIN1, GSTM3, SORBS2, MAGEA6, EEIG1, IFI30, SULT1A2, STK10, CA12, SLIT2, CD163, LY6E, DAPK1,
EFEMP1, LAMB1, PLSCR4, ALAS1, MCL1, AMOTL2, TRAPPC6A, ATP2B1, RGS2, LGALS1, KCNK1, NLRP2, CRP, COLEC11, ASS1, KRT20, TNS3, CD58, GCC2, NPTX2, MS4A4A, ENC1, POSTN, ACVR1B, NPC1,
KDM5D, BTBD3, IFI6, NELL2, DUSP6, CPVL, ABCC3, CES1, SPAG16, AKTIP, VNN1, MAPKAPK2, VPS37B, GCNT3, FTH1, CSGALNACT1, TGOLN2, SCN3A, CTSD, AACS, PBX1, RBM47, ITPR3, TASP1, STC2,
USP9Y, NHERF1, TPM4, KIF3B, SULT1A1, MAPKAPK5, PPBP, SPRED2, PHLDA1, TCAF1, FABP1, ARFGEF1, PCP4, PLIN2, DDX3Y, THBS1, NFATC3, STAT4, TRIM2, PRKAR2B, COL4A3, TMEM258, STX1A, JMJD6, PRDX2,
CALR, BCHE, JPT2, KAZN, COPS5, GCH1, CCN3, AOX1, QPRT, RPS4Y1, NAIP, COL4A5, IFRD1, HERPUD1, FN1, C3, GLRX

Gene set: Cleviprex
